CPC006 H1299 6H-bms-536924-11.1000003815
Homo sapiens, Enrichr library LINCS L1000 Chem Pert

Set type: genes differentially expressed after treatment with a drug or compound
Resource: https://clue.io/

Up-regulated or higher (82):
LMAN2L, BRD3OS, KLHL35, ARHGAP12, LOC145678, LMBR1L, PPP1R14B, COPS7B, NR0B2, IGHM, WSB2, ALG6, MTA1, BNC2, ATG9A, SYNRG, WNT7A, CEP97, NPDC1, REEP4, PRAMEF11, LOC440434, HLA-DRA, IL6ST, NPY,
CDHR1, MAP2K3, NRP2, CALU, MEAK7, ANXA2P2, CREBL2, POU3F2, PRKX, PLEKHH3, CLEC16A, TANC2, ADRA1A, NPAS1, PLPBP, KBTBD2, ZWINT, KRT84, INHBE, STK39, NRG1, CNPPD1, CLDN18, LSM14A, MPZL1,
DNAI2, H2BC8, KCNK5, NUP214, LHX2, ERLIN1, CAPN10, PIP4K2A, SASH3, ADH5, JMJD7, RGS2, ZXDB, ANXA2P1, LOC440792, FBXO7, COCH, KIF5B, IFT74, NPAS2, MAPRE3, PKLR, OXA1L, TALDO1, TSKU,
CCHCR1, QKI, ARID4B, CFTR, MARS1, NT5C, HIGD2A

Down-regulated or lower (70):
ATP6V0C, HDAC6, G3BP1, CDC40, RRAGA, CPNE6, F11R, COBLL1, ARHGAP33, HSD17B12, CHMP1B, KAT7, BLOC1S1, LINC01565, FAM149B1, DNAH3, SPEN, FKBP4, GABRR2, GH1, CCDC59, SLC5A6, HS3ST1, CA4, LPGAT1,
CACNA1I, ZSCAN12, HLA-DMA, HCN2, AMBP, ABHD2, RAE1, SESN1, AGBL5, GPATCH8, RAD9A, RPP38, CCDC181, HEMK1, DRAM1, FOXA2, SH3BP5, KHDRBS3, GINS4, MRPL19, DYNLL1, CEBPD, CAPRIN2, CHMP6, MTERF3,
YJU2, ATXN7L1, DEPDC5, CACNB1, FGFR2, CAB39, CLTB, ARHGAP25, ANO10, NIPSNAP1, ARF1, ACSBG1, AMBN, DPP6, PRY, CNPY2, DDR1, CEBPE, AKR1B1, FGF5
